Organism: Homo sapiens
Source: Enrichr library LINCS L1000 Chem Pert
Set type: genes differentially expressed after treatment with a drug or compound
Resource: https://clue.io/

Up-regulated or higher (90):
- LTBP3 (latent transforming growth factor beta binding protein 3)
- GPC4 (glypican 4)
- SLC4A4 (solute carrier family 4 member 4)
- MYO6 (myosin VI)
- FGFR3 (fibroblast growth factor receptor 3)
- CCL5 (C-C motif chemokine ligand 5)
- SFTPB (surfactant protein B)
- CLIC5 (CLIC family member 5)
- SLC1A1 (solute carrier family 1 member 1)
- TMPRSS4 (transmembrane serine protease 4)
- GPER1 (G protein-coupled estrogen receptor 1)
- GLUD1 (glutamate dehydrogenase 1)
- LAPTM5 (lysosomal protein transmembrane 5)
- KCNMA1 (potassium calcium-activated channel subfamily M alpha 1)
- AOC1 (amine oxidase copper containing 1)
- TSPAN1 (tetraspanin 1)
- ADGRF5 (adhesion G protein-coupled receptor F5)
- CCL20 (C-C motif chemokine ligand 20)
- DNAJC12 (DnaJ heat shock protein family (Hsp40) member C12)
- SLC35F2 (solute carrier family 35 member F2)
- PPL (periplakin)
- C7 (complement C7)
- SERPINF1 (serpin family F member 1)
- RGS10 (regulator of G protein signaling 10)
- ALCAM (activated leukocyte cell adhesion molecule)
- DES (desmin)
- KDELR3 (KDEL endoplasmic reticulum protein retention receptor 3)
- CCPG1 (cell cycle progression 1)
- IDS (iduronate 2-sulfatase)
- MAGEA6 (MAGE family member A6)
- SH3BGRL (SH3 domain binding glutamate rich protein like)
- PAN2 (poly(A) specific ribonuclease subunit PAN2)
- MAOA (monoamine oxidase A)
- COCH (cochlin)
- JADE2 (jade family PHD finger 2)
- CHGB (chromogranin B)
- BPHL (biphenyl hydrolase like)
- LYZ (lysozyme)
- SYNE2 (spectrin repeat containing nuclear envelope protein 2)
- AQP1 (aquaporin 1 (Colton blood group))
- RUBCNL (rubicon like autophagy enhancer)
- TGFB1 (transforming growth factor beta 1)
- CFB (complement factor B)
- OSBPL10 (oxysterol binding protein like 10)
- SLC37A4 (solute carrier family 37 member 4)
- PHKB (phosphorylase kinase regulatory subunit beta)
- WFDC2 (WAP four-disulfide core domain 2)
- MMP9 (matrix metallopeptidase 9)
- CEACAM6 (CEA cell adhesion molecule 6)
- PLAT (plasminogen activator, tissue type)
- MACROD1 (mono-ADP ribosylhydrolase 1)
- NEBL (nebulette)
- MANSC1 (MANSC domain containing 1)
- FBP1 (fructose-bisphosphatase 1)
- DPP4 (dipeptidyl peptidase 4)
- RGS5 (regulator of G protein signaling 5)
- CD9 (CD9 molecule)
- CKB (creatine kinase B)
- MT1F (metallothionein 1F)
- SORBS2 (sorbin and SH3 domain containing 2)
- APLP2 (amyloid beta precursor like protein 2)
- MYO5C (myosin VC)
- MMP7 (matrix metallopeptidase 7)
- ARL6IP5 (ARF like GTPase 6 interacting protein 5)
- GGT1 (gamma-glutamyltransferase 1)
- NT5E (5'-nucleotidase ecto)
- S100A2 (S100 calcium binding protein A2)
- TSPAN12 (tetraspanin 12)
- COL4A3 (collagen type IV alpha 3 chain)
- LYN (LYN proto-oncogene, Src family tyrosine kinase)
- DCN (decorin)
- CTSH (cathepsin H)
- NMU (neuromedin U)
- FHL1 (four and a half LIM domains 1)
- ECHDC2 (enoyl-CoA hydratase domain containing 2)
- SLC15A2 (solute carrier family 15 member 2)
- SPINT1 (serine peptidase inhibitor, Kunitz type 1)
- BSPRY (B-box and SPRY domain containing)
- PDZK1 (PDZ domain containing 1)
- CALB1 (calbindin 1)
- TMEM176B (transmembrane protein 176B)
- SCNN1A (sodium channel epithelial 1 subunit alpha)
- TRPM4 (transient receptor potential cation channel subfamily M member 4)
- LRBA (LPS responsive beige-like anchor protein)
- RABGAP1L (RAB GTPase activating protein 1 like)
- AMIGO2 (adhesion molecule with Ig like domain 2)
- GPM6A (glycoprotein M6A)
- MAGEA3 (MAGE family member A3)
- ADIRF (adipogenesis regulatory factor)
- ITGA3 (integrin subunit alpha 3)

Down-regulated or lower (106):
RRS1 IER2 HAS2 HILPDA HES1 IL1R2 HMOX1 FZD2 IGHM WEE1 MCL1 KLHL21 PLPP3 CCNF FAS SCML1 GUSBP11 TLR4 SERTAD2 CEBPB ATF5 RBMS1 TGIF1 SASH1 PFKFB3
CCNA2 GARRE1 CCNE2 ZFAND5 BAMBI NCK1 TFAP2A PLK2 CLTB NRN1 DNAJB1 ARL4C XBP1 ZFP36L2 TCF7L2 TSC22D2 VEGFA EIF5 GATA3 RPL10 GAS1 PARP2 IGHD EXT1 SOX9
CBR3 TMEM97 DDX17 CFLAR RCAN1 FOSL1 MYC KDM3A SUV39H1 MAT2A DHRS9 POU4F1 MAFB TUBA4A CITED2 SNX11 CAMK2N1 ARID5B JUN CDCA4 IER5 HOXA5 EGR2 BTG1 SKAP2
IRS2 HNRNPDL GBP1 SNAI2 DDIT3 INSIG1 KLF6 SPRY1 KAT6A MARCKS CCNG2 CA12 CKS2 AURKA FZD7 NEAT1 HJURP DUSP6 DDIT4 MYBL1 TUBB4B GSPT2 SLIT2 TOB1 IGKV4-1
KRT19 ADM AURKB PSRC1 SIRT3 CXCL12

Gene list: LJP006 HS578T 3H-PHA-793887-3.33
